Set: PTP4A2
Organism: Homo sapiens
Source: Harmonizome dataset CM4AI KOLF21J CRISPRi Gene Perturbation Atlas
Set type: gene perturbation
Association: gene-gene perturbation associations by differential expression of gene A following perturbation of gene B
Measurement: gene expression by RNA-seq
protein tyrosine phosphatase type IVA, member 2. The protein encoded by this gene belongs to a small class of the protein tyrosine phosphatase (PTP) family. PTPs are cell signaling molecules that play regulatory roles in a variety of cellular processes. PTPs in this class contain a protein tyrosine phosphatase catalytic domain and a characteristic C-terminal prenylation motif. This PTP has been shown to primarily associate with plasmic and endosomal membrane through its C-terminal prenylation. This PTP was found to interact with the beta-subunit of Rab geranylgeranyltransferase II (beta GGT II), and thus may function as a regulator of GGT II activity. Overexpression of this gene in mammalian cells conferred a transformed phenotype, which suggested its role in tumorigenesis. Alternatively spliced transcript variants have been described. Related pseudogenes exist on chromosomes 11, 12 and 17. [provided by RefSeq, Aug 2010] (NCBI Entrez Gene Database, 8073)

Increased expression (219):
FOXD1, CD160, PRSS41, TNNI1, TM4SF1, RIMBP2, RASSF10, DAPP1, OR2J2, KCNJ1, TXNDC8, TMEM176A, TMEM176B, PVRIG, FPR2, KLHL35, NTRK1, LOX, MYBPHL, ASB15, CARD16, MPEG1, PAX2, OLIG2, SULT1A4,
ATOH8, ADH7, OVCH1, SP5, HMX1, LDHC, STEAP4, CYP4A22, SGCA, S100A1, COPZ2, TMEM72, CEP295NL, LILRB3, GDNF, HCRTR2, SPRR1B, ADGB, TNFRSF9, GNAT3, EDDM3B, NRSN1, CIMIP2B, ST6GALNAC2, HBG2,
ALX4, HTRA4, PDF, CEACAM4, ADRB1, CYLC2, ASB4, AVPR1B, RRS1, GBP3, SMIM42, CPNE8-AS1, MDFIC2, MINDY4B, CATSPERZ, CFAP157, RTL9, GASK1B, ALDOB, MIOX, TTR, C10orf53, MIP, NHLRC2, OVOL3,
IL4, DNASE2B, CYP3A4, MSX2, CATSPERD, AXDND1, APOBEC4, TBX5, C1QTNF9, TSPAN1, GCSAM, FAM228A, CSF2, ACE2, CLEC17A, SBSN, GSC, ARMS2, TMEM95, ZC3H11B, IL12A, RGSL1, EFCAB3, ADORA3, S100Z,
UBE3D, FAM163A, OR1M1, GLT1D1, KAZALD1, NXNL1, PLA2G4D, HP, BMX, ALAS2, SLC25A52, MBOAT4, LRCOL1, NOG, SULT2A1, PCDHGA7, HOPX, DCT, TSPAN16, FAIM2, OSR1, LAMB3, CNGB1, LY6G6C, DMRTB1,
NR5A1, SPHKAP, THBD, FBXL22, CHRNA1, LRRC15, CHIT1, CALR3, ITGB3, NT5DC4, UPK1B, OR1B1, PLGLB2, EPO, CD109, TMEM156, PAGE2B, NLRP9, NLRP3, TRPM1, SNTN, LAMP3, CBFA2T3, TMPRSS13, NPAS4,
KCNK15, BANF2, PCDHGB5, ADGRF5, LPAR5, RGR, CARD9, SLCO1C1, GRAPL, GABRR2, CPEB3, LMNTD1, UFSP1, ZNF789, RXRA, NPTX2, TBC1D24, CHORDC1, TBC1D19, SEMA6C, LMTK1, P2RY2, OSTM1, ADGRG2, GNG8,
GRM2, VAT1L, PRR19, TMEM63A, POLB, S100A16, APOOL, CASP3, VAX2, MAT1A, MAP10, IP6K1, MYLK, KLHL25, NSMCE2, TIMM44, RHOB, HPS6, KLHDC2, PAM, OLFML2B, LRP5, ARIH1, SMG7, POLN,
SMG9, EXOC4, DNAJC25, KMT2A, ZRSR2, BDH1, TAX1BP1, PRKD3, MPV17L, SCAI, ARL10, UBTF, ETHE1, TAB3, TMEM178A, COX17, RABL3, TSSK6, C8orf76

Decreased expression (118):
ACP4 CHL1 ABI3BP CAPS ZFAND3 RSPH1 TMC2 NMUR2 EMC3 CYSRT1 NELFB NEFL EI24 OPN1SW C9orf152 HTR4 DAB2IP SLC39A4 CCDC196 BNC1 CNTN6 PTP4A2 PLCXD3 UPK3B ZNF503
CELF3 TNFRSF6B LYST PGBDF CCNB3 VSTM2A PAX7 GABRA4 CLCNKA SHOX2 DLEC1 SERPINB8 TTC29 PCDHGB6 KLHL6 KCNS1 RSAD2 C22orf42 ALPK1 TM2D2 AGPAT5 FAM110B RAB5B RETREG3 ZNF572
OGFOD2 ZDHHC1 PSMB6 NSUN4 CACHD1 CDK12 COX6B2 CCP110 SLC5A6 CYB5R3 ADCY2 ZNF285 CCDC148 MAPK8IP2 STMND1 CELA2B PELO ZNF787 FTL PPIL1 USP10 PUM3 PIF1 GABRB1 RXFP1
GABRA2 PRSS51 TMEM50B SNRPG ING4 PEF1 INPP5J HAAO SMU1 ISG20 SPDYE17 ANAPC2 MRPS24 MATN1 NME6 RUFY1 ATP6V0C COX7B ACY1 RNF215 IFT122 TUBGCP3 CXCL17 GJB7 PDIA3
TPO TRIM38 PIGP FASTK SOX30 NUDT11 CNBD2 KCTD7 RHOT1 SAP25 SLC38A10 ZMIZ1 TOMM7 NUP42 NICN1 NOXRED1 EDIL3 SMOC1
